# CRCGN015_MCF10A_48H:I19

Organism: Homo sapiens
Source: Harmonizome dataset Carcinogenome Chemical Perturbation Carcinogenicity Signatures
Set type: small molecule perturbation
Association: gene-small molecule perturbation associations by differential expression of gene following small molecule perturbation
Measurement: gene expression by L1000 assay

thiotepa 98.88 um perturbation at 48 h in MCF10A (Carcinogenome)

Increased expression (12):
- PRKCQ (protein kinase C theta)
- SNX11 (sorting nexin 11)
- TLR4 (toll like receptor 4)
- ABHD4 (abhydrolase domain containing 4, N-acyl phospholipase B)
- PRKCH (protein kinase C eta)
- CDPF1 (cysteine rich DPF motif domain containing 1)
- ULBP2 (UL16 binding protein 2)
- MVP (major vault protein)
- MINDY1 (MINDY lysine 48 deubiquitinase 1)
- GZMH (granzyme H)
- AKTIP (AKT interacting protein)
- TPD52L1 (TPD52 like 1)

Decreased expression (13):
RPA3, CCNB1, PUF60, HERPUD1, VIM, HEATR1, VPS28, EZH2, HMGB2, PPP2R3C, RBM22, PSRC1, AK6
